CPC003 HA1E 24H-nnc 55-0396 dihydrochloride-10.0
Homo sapiens, Enrichr library LINCS L1000 Chem Pert

Set type: genes differentially expressed after treatment with a drug or compound
Resource: https://clue.io/

Up-regulated or higher (163):
ABCA1, ABCA5, ABCA6, ACD, ACO2, ACOX1, ACTL7A, ADAM23, ADAR, ADRA1A, AGO2, AHR, ALDH1L1, ALG12, ANGPT2, AP2B1, APOE, APOOL, AQP1, ARIH1, ASB6, ATP1B1, AVIL, BBIP1, BCKDK,
BCL10, BCLAF1, BHLHE40, BICD2, CA4, CACNA1G, CACYBP, CAD, CAPG, CCDC106, CCDC144A, CCKAR, CCL25, CDC40, CDC45, CDH3, CDK13, CDK4, CEP76, CMAS, COL1A1, COX7A2, CPD, CRBN, CSF3,
CTF1, CTNNAL1, DCAF6, DDX3X, DICER1, DIP2A, DIPK2B, DLEC1, DNASE1L2, DOCK10, DPT, DUSP7, DYRK2, ECPAS, ENDOU, EPHA3, EPHX2, EPS8, ESR1, EXOSC4, FBXO11, FERMT2, FGFR2, FKBP1A, FN1,
FOXM1, FSCN1, GART, GGT1, GGTLC1, GNAT3, GTF2H2B, GTPBP8, H3C8, HDAC6, HRAS, HSPA13, HTR5A, IDUA, IFT122, IFT81, IGHM, IGHMBP2, IL16, IL17RC, IMPG1, INVS, IPPK, ITGA2B, ITGB1BP1,
ITPK1, JAK3, JPT2, KAT8, KAZN, KCND3, KCNMA1, KDM4C, KIAA0319L, KIDINS220, KLHL27, KRT4, KRT84, LCN2, LDLRAP1, MAGOHB, MAPK14, MAPRE3, MARS1, MEAK7, MISP, MVB12B, NFATC3, NPBWR2, NR0B1,
NR0B2, NR2E3, NR3C1, NTRK2, OSBPL7, PIP4K2A, PKLR, PLA2G2E, PLCE1, PLEKHH3, PLS1, PMAIP1, PMP22, POU4F2, PPP1CA, PRPF18, PTK2B, PTPRF, PVR, RBKS, RELB, RNF34, RUVBL1, SH3BP5, SMYD3,
SYTL2, TAPBPL, TAX1BP1, TBC1D1, TFAP2A, TIMP3, TLE4, TNK2, WNT6, WWOX, ZNF329, ZWILCH, ZWINT

Down-regulated or lower (155):
CCR1 CDK5RAP3 AFF2 FAM13A ARHGAP25 ADSS2 COPZ2 RGS2 CEP135 ARID1A AMH ICMT UBE3B ASS1 ADAM3A ATP4B ARFIP1 EML3 CYP51A1 BBLN CALU CNOT8 ERC1 CD86 APPBP2
HFE CNIH1 ME2 PRCP CPNE3 DNAL4 BBIP1 CNGB1 GTF2H5 AP3D1 CSPG5 C11orf71 CATSPERG CXCR3 RNPS1 SLC2A6 ANGEL2 CCND2 GH1 SLC37A4 ADCY2 ESRRA CSF2RA CDH2 MUC1
CCDC33 LCOR ESRP2 NIBAN1 FAM215A DNAJC22 CENPE ABCB6 ANXA11 CEP85 JMJD7 KCTD5 ASIC2 REX1BD COL5A1 CCNC CHML MIR9-1HG CCDC59 CADM4 CCDC181 EEF1D AGAP2 ASB8 UFM1
KIFBP KCNJ5 ATP2C1 TBC1D9B ACSBG1 CAV1 HMGCS1 NTRK2 ACKR4 AKT1 CPS1 EDF1 FNDC4 STAMBP GOLGA1 BABAM2 EIF2D CDKN2D OXCT1 IDH3G CHRNA4 PTPRC NFATC4 DRAM1 WNT6
EML4 CHD7 CFLAR CLSTN1 WNT7A PIGB CHL1 BLNK ARSL BCL7A CALR ALG6 PTPN1 SLC5A6 CDC42EP2 DTX3 DAXX STAT5B SBSPON CPS1-IT1 ERN1 ATP8A1 EEF1G GOLGB1 POP4
CETN3 CYP1A1 ARFRP1 PRKACA ACTA2 C19orf53 CRHR1 DEPDC5 HTRA1 AGXT BCLAF1 MAPKBP1 CREM EXT2 ATP6V1B1 CD55 CLEC16A GMIP LYRM1 CLUL1 HLA-DQB2 PRKCQ BTD ATP7A CD7
RPP38 CDK13 CACNA1E BMP15 WSB2
